Organism: Homo sapiens
Source: Enrichr library LINCS L1000 Chem Pert
Set type: genes differentially expressed after treatment with a drug or compound
Resource: https://clue.io/

Up-regulated or higher (142):
- AAK1 (AP2 associated kinase 1)
- AASS (aminoadipate-semialdehyde synthase)
- ABCA4 (ATP binding cassette subfamily A member 4)
- ABCA5 (ATP binding cassette subfamily A member 5)
- ACO2 (aconitase 2)
- ACTG1 (actin gamma 1)
- ADAM11 (ADAM metallopeptidase domain 11)
- ADCY2 (adenylate cyclase 2)
- ADH5 (alcohol dehydrogenase 5 (class III), chi polypeptide)
- ADRA2A (adrenoceptor alpha 2A)
- ADRA2B (adrenoceptor alpha 2B)
- AKR1C2 (aldo-keto reductase family 1 member C2)
- AKT1 (AKT serine/threonine kinase 1)
- ANXA11 (annexin A11)
- APOE (apolipoprotein E)
- ARHGAP19 (Rho GTPase activating protein 19)
- ASMTL (acetylserotonin O-methyltransferase like)
- ATP11A (ATPase phospholipid transporting 11A)
- ATP2B1 (ATPase plasma membrane Ca2+ transporting 1)
- BAP1 (BRCA1 associated deubiquitinase 1)
- BIRC2 (baculoviral IAP repeat containing 2)
- BMP1 (bone morphogenetic protein 1)
- BRD3OS (BRD3 opposite strand)
- C11orf71 (chromosome 11 open reading frame 71)
- C5 (complement C5)
- CACNG4 (calcium voltage-gated channel auxiliary subunit gamma 4)
- CACNG5 (calcium voltage-gated channel auxiliary subunit gamma 5)
- CALM3 (calmodulin 3)
- CALU (calumenin)
- CAPN10 (calpain 10)
- CAPRIN1 (cell cycle associated protein 1)
- CBLL1 (Cbl proto-oncogene like 1)
- CCDC25 (coiled-coil domain containing 25)
- CCDC59 (coiled-coil domain containing 59)
- CCHCR1 (coiled-coil alpha-helical rod protein 1)
- CCL25 (C-C motif chemokine ligand 25)
- CCT8 (chaperonin containing TCP1 subunit 8)
- CDC14A (cell division cycle 14A)
- CDC25B (cell division cycle 25B)
- CDHR1 (cadherin related family member 1)
- CDKN2D (cyclin dependent kinase inhibitor 2D)
- CEP72 (centrosomal protein 72)
- CEP76 (centrosomal protein 76)
- CERS4 (ceramide synthase 4)
- CHM (CHM Rab escort protein)
- CLEC16A (C-type lectin domain containing 16A)
- CLEC4A (C-type lectin domain family 4 member A)
- CMAS (cytidine monophosphate N-acetylneuraminic acid synthetase)
- CORO1A (coronin 1A)
- CPD (carboxypeptidase D)
- CTBP2 (C-terminal binding protein 2)
- CTRB2 (chymotrypsinogen B2)
- CYP2R1 (cytochrome P450 family 2 subfamily R member 1)
- DARS1 (aspartyl-tRNA synthetase 1)
- DCAF11 (DDB1 and CUL4 associated factor 11)
- DNAI2 (dynein axonemal intermediate chain 2)
- EPOR (erythropoietin receptor)
- EPS8 (EGFR pathway substrate 8, signaling adaptor)
- ERLIN1 (ER lipid raft associated 1)
- ESR1 (estrogen receptor 1)
- EZH2 (enhancer of zeste 2 polycomb repressive complex 2 subunit)
- FAIM (Fas apoptotic inhibitory molecule)
- FBXL12 (F-box and leucine rich repeat protein 12)
- FLJ42627 (uncharacterized LOC645644)
- FOXRED2 (FAD dependent oxidoreductase domain containing 2)
- GABRB3 (gamma-aminobutyric acid type A receptor subunit beta3)
- GAPDH (glyceraldehyde-3-phosphate dehydrogenase)
- GOLGA1 (golgin A1)
- GPR107 (G protein-coupled receptor 107)
- GRK6 (G protein-coupled receptor kinase 6)
- GRN (granulin precursor)
- GTF2H3 (general transcription factor IIH subunit 3)
- GUF1 (GTP binding elongation factor GUF1)
- GYS1 (glycogen synthase 1)
- HADHA (hydroxyacyl-CoA dehydrogenase trifunctional multienzyme complex subunit alpha)
- HIGD1B (HIG1 hypoxia inducible domain family member 1B)
- HIGD2A (HIG1 hypoxia inducible domain family member 2A)
- HNF4G (hepatocyte nuclear factor 4 gamma)
- HSPG2 (heparan sulfate proteoglycan 2)
- IL22RA1 (interleukin 22 receptor subunit alpha 1)
- ITGB3 (integrin subunit beta 3)
- ITGB3BP (integrin subunit beta 3 binding protein)
- ITPR1 (inositol 1,4,5-trisphosphate receptor type 1)
- IVNS1ABP (influenza virus NS1A binding protein)
- JPT2 (Jupiter microtubule associated homolog 2)
- KIF2C (kinesin family member 2C)
- KIF5C (kinesin family member 5C)
- LEPR (leptin receptor)
- LIMCH1 (LIM and calponin homology domains 1)
- LOXL1 (lysyl oxidase like 1)
- LRRC14 (leucine rich repeat containing 14)
- LSM14A (LSM14A mRNA processing body assembly factor)
- MARS1 (methionyl-tRNA synthetase 1)
- MPIG6B (megakaryocyte and platelet inhibitory receptor G6b)
- MTERF4 (mitochondrial transcription termination factor 4)
- MVB12B (multivesicular body subunit 12B)
- NFATC3 (nuclear factor of activated T cells 3)
- NKAPD1 (NKAP domain containing 1)
- NOSIP (nitric oxide synthase interacting protein)
- NOX4 (NADPH oxidase 4)
- NPAS2 (neuronal PAS domain protein 2)
- NPBWR2 (neuropeptides B and W receptor 2)
- NPHP4 (nephrocystin 4)
- NR2F6 (nuclear receptor subfamily 2 group F member 6)
- NR3C1 (nuclear receptor subfamily 3 group C member 1)
- NR4A1 (nuclear receptor subfamily 4 group A member 1)
- OAT (ornithine aminotransferase)
- OR2B2 (olfactory receptor family 2 subfamily B member 2)
- OXA1L (OXA1L mitochondrial inner membrane insertase)
- P4HTM (prolyl 4-hydroxylase, transmembrane)
- PAX4 (paired box 4)
- PKP3 (plakophilin 3)
- PLCE1 (phospholipase C epsilon 1)
- PLS1 (plastin 1)
- PMPCA (peptidase, mitochondrial processing subunit alpha)
- PNLIPRP2 (pancreatic lipase related protein 2 (gene/pseudogene))
- PNMA2 (PNMA family member 2)
- PRCP (prolylcarboxypeptidase)
- PSIP1 (PC4 and SRSF1 interacting protein 1)
- PSMB8 (proteasome 20S subunit beta 8)
- PTK2B (protein tyrosine kinase 2 beta)
- RAP1GAP (RAP1 GTPase activating protein)
- RARB (retinoic acid receptor beta)
- RBM15B (RNA binding motif protein 15B)
- SIRT3 (sirtuin 3)
- SMC1A (structural maintenance of chromosomes 1A)
- SMNDC1 (survival motor neuron domain containing 1)
- SNCA (synuclein alpha)
- SOX11 (SRY-box transcription factor 11)
- SPACA9 (sperm acrosome associated 9)
- ST3GAL6 (ST3 beta-galactoside alpha-2,3-sialyltransferase 6)
- TANC2 (tetratricopeptide repeat, ankyrin repeat and coiled-coil containing 2)
- TBXA2R (thromboxane A2 receptor)
- TLCD3A (TLC domain containing 3A)
- TRAPPC3 (trafficking protein particle complex subunit 3)
- UBE2C (ubiquitin conjugating enzyme E2 C)
- UBQLN2 (ubiquilin 2)
- UNC93B1 (unc-93B1 regulator of TLR signaling)
- VAV3 (vav guanine nucleotide exchange factor 3)
- VWA7 (von Willebrand factor A domain containing 7)
- WASHC3 (WASH complex subunit 3)
- ZC3H7B (zinc finger CCCH-type containing 7B)

Down-regulated or lower (97):
- ACOT13 (acyl-CoA thioesterase 13)
- ACTB (actin beta)
- ADAM3A (ADAM metallopeptidase domain 3A (pseudogene))
- ADAM5 (ADAM metallopeptidase domain 5 (pseudogene))
- ADAMTS7 (ADAM metallopeptidase with thrombospondin type 1 motif 7)
- ADGRB3 (adhesion G protein-coupled receptor B3)
- AJAP1 (adherens junctions associated protein 1)
- ALDOA (aldolase, fructose-bisphosphate A)
- AMH (anti-Mullerian hormone)
- ANK1 (ankyrin 1)
- ANKRD12 (ankyrin repeat domain 12)
- ANKRD36BP2 (ankyrin repeat domain 36B pseudogene 2)
- APAF1 (apoptotic peptidase activating factor 1)
- ARHGDIB (Rho GDP dissociation inhibitor beta)
- ARHGEF10 (Rho guanine nucleotide exchange factor 10)
- ARHGEF40 (Rho guanine nucleotide exchange factor 40)
- ASB1 (ankyrin repeat and SOCS box containing 1)
- ATG4B (autophagy related 4B cysteine peptidase)
- ATP5MJ (ATP synthase membrane subunit j)
- ATP6V1D (ATPase H+ transporting V1 subunit D)
- AURKA (aurora kinase A)
- BHLHE40 (basic helix-loop-helix family member e40)
- BTF3 (basic transcription factor 3)
- BTN3A1 (butyrophilin subfamily 3 member A1)
- C2CD2 (C2 calcium dependent domain containing 2)
- CACNA1I (calcium voltage-gated channel subunit alpha1 I)
- CALM3 (calmodulin 3)
- CANT1 (calcium activated nucleotidase 1)
- CD47 (CD47 molecule)
- CD7 (CD7 molecule)
- CD81 (CD81 molecule)
- CD84 (CD84 molecule)
- CD86 (CD86 molecule)
- CDKL5 (cyclin dependent kinase like 5)
- CES3 (carboxylesterase 3)
- CHIC2 (cysteine rich hydrophobic domain 2)
- CHKA (choline kinase alpha)
- CLEC1B (C-type lectin domain family 1 member B)
- CNIH1 (cornichon family member 1)
- CROCCP3 (CROCC pseudogene 3)
- CYP2D6 (cytochrome P450 family 2 subfamily D member 6 (gene/pseudogene))
- DAXX (death domain associated protein)
- DDX3X (DEAD-box helicase 3 X-linked)
- DEGS1 (delta 4-desaturase, sphingolipid 1)
- DENR (density regulated re-initiation and release factor)
- DHRS2 (dehydrogenase/reductase 2)
- DHX34 (DExH-box helicase 34)
- DNPH1 (2'-deoxynucleoside 5'-phosphate N-hydrolase 1)
- DPY19L2P2 (DPY19L2 pseudogene 2)
- DUSP3 (dual specificity phosphatase 3)
- EGFR (epidermal growth factor receptor)
- EID1 (EP300 interacting inhibitor of differentiation 1)
- ESRRA (estrogen related receptor alpha)
- FERMT2 (FERM domain containing kindlin 2)
- FGF2 (fibroblast growth factor 2)
- FHL1 (four and a half LIM domains 1)
- FLNB (filamin B)
- FPGT (fucose-1-phosphate guanylyltransferase)
- GFI1B (growth factor independent 1B transcriptional repressor)
- GPATCH3 (G-patch domain containing 3)
- GPR25 (G protein-coupled receptor 25)
- GPRASP3 (G protein-coupled receptor associated sorting protein family member 3)
- GPRC5B (G protein-coupled receptor class C group 5 member B)
- GRK3 (G protein-coupled receptor kinase 3)
- GTF2A1 (general transcription factor IIA subunit 1)
- GUCA2B (guanylate cyclase activator 2B)
- H2BC5 (H2B clustered histone 5)
- HNRNPH2 (heterogeneous nuclear ribonucleoprotein H2)
- HROB (homologous recombination factor with OB-fold)
- IGF2R (insulin like growth factor 2 receptor)
- IGFALS (insulin like growth factor binding protein acid labile subunit)
- KNOP1 (lysine rich nucleolar protein 1)
- KYAT3 (kynurenine aminotransferase 3)
- LINC00652 (long independently transcribed non-coding RNA 652)
- LSR (lipolysis stimulated lipoprotein receptor)
- MAPKAPK2 (MAPK activated protein kinase 2)
- MYL9 (myosin light chain 9)
- NR0B1 (nuclear receptor subfamily 0 group B member 1)
- NRIP1 (nuclear receptor interacting protein 1)
- OXCT1 (3-oxoacid CoA-transferase 1)
- PAICS (phosphoribosylaminoimidazole carboxylase and phosphoribosylaminoimidazolesuccinocarboxamide synthase)
- POLG2 (DNA polymerase gamma 2, accessory subunit)
- PSME2 (proteasome activator subunit 2)
- QTMAN (queuosine-tRNA mannosyltransferase)
- RECK (reversion inducing cysteine rich protein with kazal motifs)
- RETREG2 (reticulophagy regulator family member 2)
- RPN1 (ribophorin I)
- RXYLT1 (ribitol xylosyltransferase 1)
- STAT5B (signal transducer and activator of transcription 5B)
- TFDP1 (transcription factor Dp-1)
- TIMM17B (translocase of inner mitochondrial membrane 17B)
- TMEM242 (transmembrane protein 242)
- TNFRSF4 (TNF receptor superfamily member 4)
- TRIB1 (tribbles pseudokinase 1)
- ZC2HC1C (zinc finger C2HC-type containing 1C)
- ZDHHC6 (zDHHC palmitoyltransferase 6)
- ZMYM2 (zinc finger MYM-type containing 2)

Set: CPC007 PC3 24H-BRD-K60870698-10.0
